Gene set: NR2F1 knockdown 96h HEPG2
Species: Homo sapiens
Database: Enrichr library L1000 Kinase and GPCR Perturbations
Set type: genes differentially expressed after knockdown, knockout, mutation or overexpression of the named gene
Resource: https://clue.io/

Up-regulated or higher (300):
MBL1P ZCCHC4 SUMO1 FAM224A LCOR TMEM156 SLC10A2 APOBEC3F PAFAH2 DNAH9 ZFTRAF1 PCDHA5 MAU2 VPS45 ZNF234 FSCN2 HUS1 HCG9 ZNF549 CRYBB2P1 FAM76A ARL3 ADGRB2 PRO2012 PIK3R3
CEP112 CNGB1 ZCWPW1 MROH9 KCND3 ABO PHF20L1 KIF17 OR5I1 ZBTB14 LOC157562 MEP1B LINC00474 KLRC4 DGKE ZNF696 IGSF9B C8orf44 MECP2 ZNF225 CLOCK GLYAT CTAGE1 DDX4 ANKMY1
SNAPC3 BBS9 CFAP46 GMEB2 PTGDR2 LOC100130741 PKNOX1 MMP27 EPS15L1 HEMK2 ULK4 NT5M CDC14A TAS2R13 ANKRD36BP2 SLC7A4 GID4 CC2D1A SPATA6L KCNJ14 RFX3 CDKL3 ZER1 KRTAP1-3 TAOK2
HLCS DRC8 TIMM17B TBX2 LATS1 OCLM IFNA6 H2BC11 FCGR1A SNHG20 N4BP3 SLC12A4 MAGEB3 ESS2 OR2B6 USP49 GRK4 YIPF4 FARP2 TRIM10 GSG1 PI4KB KDM4C DPY19L1P1 SUGP1
CDH8 PDE6H IVD IGH KRTAP4-7 FLT4 RHD ZKSCAN5 H2BC21 ATXN3 BTRC MSH3 IFNW1 DMPK OR3A2 OR2B2 DCAF13 GPATCH4 ZNF224 CSPP1 NCLN CLCC1 DNAAF8 HUNK SPACA9
BLZF1 PCDHGA11 MTRF1L IDUA SEC22A H2AC15 GNAT1 GNL1 CCR8 MTOR MED31 URB1 PCNX2 MGC4859 TBX1 ADCY10 CERNA1 CFAP74 NSUN7 HMHB1 GPR45 NPY2R ATXN8OS TAF2 GHSR
LOC220077 KIAA0087 KRT84 WRNIP1 NEU2 MCF2 HCG4B KCNA10 SIGLEC8 UNC13A NPHP4 ZNF45 RANBP9 GON4L MEF2D PLAA SLC2A11 GYPE ZSCAN2 FETUB STX6 DHX29 NR2E3 KCNK7 ALX3
CACNA1G SLC9A8 PPIEL EXOC6B PAX4 TRAPPC10 STK38 SS18 GRM6 HS3ST3B1 HCRTR2 APBB2 MAN1A2 RHCE PMCHL1 POU6F1 GRIK1 OPA3 ANGEL2 AP4E1 PPARA PIGV SPAG8 NDUFB7 OR7C1
MRPS18C ZNF44 PHKG2 DCAKD FAM168A TMEM238L ZXDB RAD17 COLQ DRD4 TBC1D22B CACNA1C CCDC82 GPT HRH4 HCRT TRIP11 OR1F2P KIAA0319 ATG4B CRELD2 GPR176 EEA1 OR7E19P VPS13B
EFCAB6 AIPL1 ASB1 FGF8 C17orf75 FKBP4 LOC646934 HCN4 PHF1 PLA2R1 ZGPAT AFAP1 TREH H4C1 CALCR SLC34A1 DTNB CFAP44 ZNF154 CARF IFT54 ZNF667 ZNF79 SCRN3 TAS2R9
SPIDR CRYBA4 DMC1 VPS33A RBMXL2 NCKAP1 MEGF8 PCDHA6 GNL3LP1 PCDH11Y ATG2B NACA2 GYPA TSPO2 CDKN2D TUBB7P TNR NTN3 ST3GAL5 DNAJC16 METTL2B GP5 TP53AIP1 PKDREJ LINC00837
H4C4 AIRIM DDX49 MAPK4 BEAN1 LINC02249 FKRP TAS2R16 BTBD7 ADGB LAMB4 DSTYK F2RL3 PCDHA2 DCC RAB28 SIN3B TMSB4Y SCAND2P EPB42 GPER1 SUGP2 OR2J2 NRDE2 RAB33B

Down-regulated or lower (300):
AAR2, ABCB8, ABHD10, ACKR5, ACOX1, ACTG1, ACTR5, ADGRG3, AGPAT3, AGRP, ANGPT4, ANKRD2, ANXA2, ARHGEF11, ARL1, ARMC7, ARPP19, ASB7, ASIC3, ATP12A, ATP6V1G1, ATXN2L, AVPR1B, BAIAP2, BCL2L14,
BCL9, BCORL1, BET1L, BFSP1, BICDL1, BRF1, BTF3, BTK, BUB3, C22orf31, C5AR2, CAPN10, CCT4, CCT5, CDC25C, CDKL2, CEACAM4, CELSR3, CENPO, CEP85, CFAP70, CFL1, CGREF1, CHAD, CHAT,
CLDN11, CLN6, CNNM3, COA7, COMMD4, CORT, COX4I1, CPSF6, CRYGA, DDR1-DT, DDX28, DDX31, DDX51, DELE1, DGKQ, DHX34, DNAJA4, DTX2P1-UPK3BP1-PMS2P11, DUS2, E2F4, EEF1A1, EEF1AKMT2, EFNA2, EPHA1, ESPL1,
ETV3, EVPL, FAM120C, FANCA, FANCC, FASTKD4, FEV, FGF17, FHL3, FKBPL, FNTB, FOXE3, FSTL4, GABRB2, GDF15, GGA3, GIPR, GJA9, GMPPB, GNAS, GNPDA1, GOLGA8G, GPHN, GPR173, GPR31,
GRK2, GRM8, GRN, GTF2IRD1, H2AX, HDAC11, HIVEP3, HMOX2, HNF1A, HNRNPA1, HNRNPDL, HOXB8, HPSE2, HROB, HTR1D, HTR6, IFNA21, IFNB1, IGF2-AS, IKBKG, IL12RB1, INCENP, INTS15, KAT8, KAZALD1,
KCNAB2, KCNH1, KCNN1, KCTD2, KHDRBS1, KIF25-AS1, KLF12, KLF15, KLHL25, KLHL29, KLRG1, LGALS13, LGALSL, LOC100506571, LONRF3, LRRC42, LRRC75B, LYZL6, MAP3K10, MAPK8, MED4, MEGF6, MIR622, MKRN7P, MPL,
MRM1, MRTFA, MTHFR, MTMR8, MTNR1A, MUTYH, MVK, N4BP2L1, NAA80, NAGLU, NIPAL2, NLE1, NOS1AP, NR6A1, NVL, OXA1L, P2RX2, PAK2, PBRM1, PCBD1, PCBP2, PCDHA3, PCIF1, PDK2, PDLIM1,
PDPK1, PGAP2, PGM5, PGP, PIWIL2, PKD2L1, PKMYT1, PLCB2, PLD2, PLPPR2, POLG, PPIL6, PRDM16, PRKAR2A, PRRC1, PRRG2, PTGER1, PUS7L, PYCR1, RAB3D, RAD54L2, RBBP9, RBMX, RECQL5, RFC5,
RGR, RGS6, RHPN1-AS1, RMND5A, RPL10, RPL12, RPL13A, RPL15, RPL18, RPL19, RPL21, RPL22, RPL23A, RPL27, RPL3, RPL30, RPL32, RPL34, RPL39, RPL41, RPL5, RPL7, RPL7A, RPL9, RPN1,
RPS10, RPS12, RPS13, RPS18, RPS23, RPS29, RPS3, RPS3A, RPS4X, RPSA, RPUSD2, RRP8, RTN2, SCN10A, SEMA6C, SETDB1, SFRP5, SGK2, SHPK, SIGLEC7, SLC24A1, SLC25A10, SLC25A3, SLC35F6, SLC5A2,
SND1-IT1, SNTB2, SNX1, SPG21, SPPL2B, SPR, SRSF3, STEAP1B, STRN, STX17, SUMO2, SUMO4, SYDE1, SYT2, TFDP3, THRB, TIMELESS, TMEM109, TMEM94, TMSB10, TNK1, TOLLIP, TOM1L2, TOP3A, TPT1,
TRAIP, TRIB3, TRIM3, TRMO, TRPC4AP, TRPM8, TTC31, TUBA1B, TULP1, UBAP2, UBE2D4, UCP3, WDR55, WDR59, WSCD2, WWP2, XIAP, YWHAH-AS1, ZBTB40, ZNF324B, ZNF335, ZNF35, ZNF408, ZNF710, ZSCAN12
